Malotilate_A-427
Homo sapiens, Harmonizome dataset Tahoe Therapeutics Tahoe 100M Perturbation Atlas

Malotilate perturbation in A-427 cell line (Tahoe Therapeutics)

Set type: drug perturbation
Association: gene-drug perturbation associations by differential expression of gene following drug perturbation
Measurement: gene expression by RNA-seq

Increased expression (100):
- AREG (amphiregulin)
- ERRFI1 (ERBB receptor feedback inhibitor 1)
- PDE4D (phosphodiesterase 4D)
- RPS12 (ribosomal protein S12)
- MTAP (methylthioadenosine phosphorylase)
- MKI67 (marker of proliferation Ki-67)
- NACA (nascent polypeptide associated complex subunit alpha)
- TMEM41B (transmembrane protein 41B)
- EIF3A (eukaryotic translation initiation factor 3 subunit A)
- SET (SET nuclear proto-oncogene)
- NPM1 (nucleophosmin 1)
- ANKRD12 (ankyrin repeat domain 12)
- TAF15 (TATA-box binding protein associated factor 15)
- PTMA (prothymosin alpha)
- RPL37A (ribosomal protein L37a)
- IMMP2L (inner mitochondrial membrane peptidase subunit 2)
- BCHE (butyrylcholinesterase)
- PDGFC (platelet derived growth factor C)
- DCBLD2 (discoidin, CUB and LCCL domain containing 2)
- ITGB1 (integrin subunit beta 1)
- RPL3 (ribosomal protein L3)
- RPL26 (ribosomal protein L26)
- NEBL (nebulette)
- EZR (ezrin)
- ANXA1 (annexin A1)
- SMURF2 (SMAD specific E3 ubiquitin protein ligase 2)
- RPS27A (ribosomal protein S27a)
- RPS3 (ribosomal protein S3)
- VMP1 (vacuole membrane protein 1)
- ASPH (aspartate beta-hydroxylase)
- NCAPD2 (non-SMC condensin I complex subunit D2)
- HSPA8 (heat shock protein family A (Hsp70) member 8)
- USP34 (ubiquitin specific peptidase 34)
- TPM3 (tropomyosin 3)
- KLF6 (KLF transcription factor 6)
- RPL37 (ribosomal protein L37)
- INCENP (inner centromere protein)
- APP (amyloid beta precursor protein)
- SMYD3 (SET and MYND domain containing 3)
- HNRNPA3 (heterogeneous nuclear ribonucleoprotein A3)
- RPS17 (ribosomal protein S17)
- SPTBN1 (spectrin beta, non-erythrocytic 1)
- RIMKLB (ribosomal modification protein rimK like family member B)
- BIRC2 (baculoviral IAP repeat containing 2)
- TM4SF1 (transmembrane 4 L six family member 1)
- YEATS2 (YEATS domain containing 2)
- DNAJC5 (DnaJ heat shock protein family (Hsp40) member C5)
- YWHAG (tyrosine 3-monooxygenase/tryptophan 5-monooxygenase activation protein gamma)
- PTPRZ1 (protein tyrosine phosphatase receptor type Z1)
- AGAP1 (ArfGAP with GTPase domain, ankyrin repeat and PH domain 1)
- TOP2A (DNA topoisomerase II alpha)
- KIF5B (kinesin family member 5B)
- SPATS2 (spermatogenesis associated serine rich 2)
- ANKRD28 (ankyrin repeat domain 28)
- MCL1 (MCL1 apoptosis regulator, BCL2 family member)
- ZNF217 (zinc finger protein 217)
- MYH9 (myosin heavy chain 9)
- RBM25 (RNA binding motif protein 25)
- VCL (vinculin)
- HSP90AB1 (heat shock protein 90 alpha family class B member 1)
- ZFAND6 (zinc finger AN1-type containing 6)
- PNN (pinin, desmosome associated protein)
- RPS4X (ribosomal protein S4 X-linked)
- PPM1G (protein phosphatase, Mg2+/Mn2+ dependent 1G)
- RPL36A (ribosomal protein L36a)
- TFPI (tissue factor pathway inhibitor)
- MACF1 (microtubule actin crosslinking factor 1)
- EEF1A1 (eukaryotic translation elongation factor 1 alpha 1)
- RPL11 (ribosomal protein L11)
- HDGF (heparin binding growth factor)
- RABGAP1L (RAB GTPase activating protein 1 like)
- RPL17-C18orf32 (RPL17-C18orf32 readthrough)
- EDARADD (EDAR associated via death domain)
- FEZ2 (fasciculation and elongation protein zeta 2)
- RAB6A (RAB6A, member RAS oncogene family)
- RPS29 (ribosomal protein S29)
- NFE2L2 (NFE2 like bZIP transcription factor 2)
- TMEM123 (transmembrane protein 123)
- ITGA2 (integrin subunit alpha 2)
- NCK1 (NCK adaptor protein 1)
- NONO (non-POU domain containing octamer binding)
- SBF2 (SET binding factor 2)
- RABGEF1 (RAB guanine nucleotide exchange factor 1)
- NHSL1 (NHS like 1)
- ANKRD11 (ankyrin repeat domain 11)
- SERINC1 (serine incorporator 1)
- AKAP12 (A-kinase anchoring protein 12)
- TPT1 (tumor protein, translationally-controlled 1)
- CIP2A (cellular inhibitor of PP2A)
- IPO7 (importin 7)
- DNMT1 (DNA methyltransferase 1)
- IGF2BP1 (insulin like growth factor 2 mRNA binding protein 1)
- OLR1 (oxidized low density lipoprotein receptor 1)
- ATRX (ATRX chromatin remodeler)
- RPL23 (ribosomal protein L23)
- KHDRBS1 (KH RNA binding domain containing, signal transduction associated 1)
- SPG7 (SPG7 matrix AAA peptidase subunit, paraplegin)
- TUBB6 (tubulin beta 6 class V)
- RSF1 (remodeling and spacing factor 1)
- MYO10 (myosin X)

Decreased expression (100):
GAPDH, HSP90AA1, TMSB10, FTL, PHLDA1, RAB7A, PFN1, POTEF, SLC7A11, NLGN1, SCD, TSC22D2, HMGA1, SEMA3A, EGR1, HSPB1, ZSWIM6, ACTG1, GSK3B, CCND1, PCBP2, MGAT4C, TBL1XR1, ATP5F1B, ALDH1A1,
TEAD1, SF3B2, LRPPRC, CCT4, CCN2, H1-0, ADIPOR2, RBM39, DHX36, ZNF638, CELF2, ASH1L, PEG10, BIRC3, RPL35A, DDIT3, TFG, RLF, LDHB, PTGES3, REV3L, VPS8, VDAC1, CNOT2, AP3S1,
ZNF207, PPDPF, RPLP1, NIPBL, SYT1, HSPD1, RAB3GAP1, ARID4B, EIF4G2, UBE2D3, BRD2, ERO1A, MARCHF6, SPDYA, RAB1A, HSPA5, ERBIN, KMT2E, SEMA3C, LOC102724023, HBP1, TMBIM6, EEF1G, DIP2B, CCT6A,
HERC4, MAP4K3, PICALM, FTH1, HMGB1, OSBPL8, PTMS, QKI, P4HB, FXR1, RPL28, RTN3, PIK3R3, AFF4, PABPC1, MMP12, MSRB3, ERBB4, DYRK1A, SLC38A1, TAPBP, RPL13A, BCL6, SLC2A3, VAT1
